Organism: Homo sapiens
Source: Enrichr library LINCS L1000 Chem Pert Consensus Sigs
Set type: genes differentially expressed after treatment with a drug or compound
Resource: https://maayanlab.cloud/sigcom-lincs/#/Download

Up-regulated or higher (248):
ST18, PDZK1, CUX2, DMBT1, CSRP1, SVIL, RETREG1, LY6H, TXNDC9, RLN1, DAPK1, MAOA, EHHADH, SLC1A1, C5, SKA1, AFF1, ETNPPL, UST, KRT15, SLCO4C1, PBK, HBD, ACAT2, CLDN5,
HHEX, DNAJB1, GPNMB, ASXL2, CAPG, PLPPR1, NOTCH2NLA, EMP3, DYNC1LI2, CTH, ADAT1, HPR, MT1E, PDZD8, CASP10, TFF1, CEP55, NQO2, APOA2, STIMATE, TNFRSF14, NTRK2, SLC14A1, NRXN2, PIM2,
MN1, TNFRSF17, SALL1, MSRB1, COL21A1, FABP1, GPM6A, RAP1GAP2, MT1M, SPEN, KCNAB1, CCK, CHEK1, TSPAN7, MFSD12, LGALS1, FAM20B, PIEZO1, SOAT1, TMPO, GRIA2, RAD51AP1, ATP1A2, C9, FOXC1,
DBF4, NEFH, RGS5, MNAT1, CSGALNACT1, ARG2, ETNK1, ZCCHC14, QPCT, SYNE2, HMGN5, MSANTD2, CFD, PON3, MT1H, LPAR2, PCOLCE2, MAGEA1, CXCL5, RADX, ITGBL1, ATP9A, ICAM2, UBQLN2, MATN2,
FAM171A1, FGFR3, COMT, MT1F, TENT5C, BRINP3, MAGEA12, CCR2, HSPA4L, TAOK3, SCN3A, CPS1, NAT1, MAGEB2, NCAPD3, ABCG2, MAD2L1, S100A4, RNF128, EPHA3, FIS1, ORC5, KYNU, TMEM38B, PPP1R3C,
DST, TPTE, ACP5, BPGM, CCL20, KRT18, CLIC4, PAK1IP1, PXDC1, MT1X, GNG7, BARD1, ELOVL4, PTEN, CRYM, FXYD2, F12, KDELR3, PRKACB, CYP2E1, SLC4A4, TRIM36, ADIRF, CXADR, COBL,
GRB14, HSPB8, LYZ, PHIP, SULT1A2, SGK1, GLCE, MAPK1IP1L, PCSK1, PLA2G2A, DCK, PRR15L, ARG1, TFPI, THUMPD1, PAH, DUOX2, HPD, ZNF318, MZB1, EVI2A, HAUS6, OIP5, CNPY3, ORM1,
PTPRN2, SULT1C2, SPC25, PDXDC1, TFF3, CRISPLD2, KIF23, MAGEA3, NUSAP1, LONP2, GINS3, NELL2, TXNDC15, MAGEA6, TBXA2R, JCHAIN, PECR, ANGPTL3, MGAM, AOC1, MICB, DLGAP5, LIPT1, PLBD1, DNAJC6,
GNPTAB, ZNF586, HMG20B, ALDOB, SLC39A8, HOXC10, FBXO11, APOA1, FBXO5, MANEA, PIPOX, VNN1, EMP2, CYP2C8, RTN1, MGP, DTL, PCSK1N, ASGR1, OLFM4, GNAQ, SULT1A1, COG5, SRGN, REEP1,
APOB, PYROXD1, GOLT1B, SHCBP1, TUBA4A, BIN2, IGFBP1, ABAT, MEA1, NCAPG, ID1, SLC37A4, MACF1, PTPRD, ADCY9, ZSCAN18, FHL1, SPATS2, ITM2C, RRM2, KIF18A, CYP3A5, ACOT7

Down-regulated or lower (240):
ABCA1 ABCC3 ABCG1 ABLIM1 ADAM28 ADH1B ADIPOQ ADM AKR1C1 AKR1C2 AKR1C3 AKT3 ALCAM ALOX5AP AMIGO2 APLP2 ARHGEF40 ARHGEF6 ASPH ATP1B3 ATP5PF AUTS2 B4GALT1 B4GALT5 BCAS4
BECN1 BTG1 CALR CANX CASP2 CAV2 CCR7 CD163 CD200 CD36 CD8A CDC20 CDKN1A CELSR1 CIDEC CLDN8 CLEC5A CLIC5 CNN3 COL10A1 COL3A1 COL5A2 COL6A1 COX5A CP
CST7 CTSB CTSL CTSV CYP4B1 CYTL1 DKK1 DLK1 EGFL6 EIF2S3 EIF5A ELK3 ELOC EMX2 ENPP2 EPB41L3 EPB41L4B ESRP1 EYA2 F3 FABP4 FABP5 FAM162A FAM3C FBN1
FBN2 FGF9 FGFBP1 FHL2 FILIP1L FOXN3 FOXO1 FST FTH1 FZD6 GABRP GALNT2 GCH1 GDPD3 GJA1 GNAI1 GNAS GPC3 GRB7 GREM1 GRK2 HAND1 HLA-DQA1 HLA-DQB1 HLA-DRB1
HNMT HNRNPL HOXB2 HOXB7 HPGD HSP90B1 IER3 IGFBP4 IGSF3 IKZF1 IL20RA IL2RB INAVA INHBB INSIG1 IRAK1 IRS2 ISLR KCNMA1 KLK10 KRT14 KRT23 KRT5 LAPTM5 LBH
LCP1 LPL LRRN3 LSM5 MAB21L1 MARCKS MEIS1 MKNK2 MMP19 MOXD1 MRPS16 MSX1 MTUS1 MXRA7 MYO6 NPC2 NRCAM NUTF2 OXTR PABPC3 PACSIN2 PALMD PAX5 PCOLCE PDIA6
PDP1 PEG10 PFKFB3 PLAAT3 PLTP PNMT PPA1 PPP1R14B PRAME PRDX6 PRKCD PRSS3 PSAP PSG5 PSG6 PTGER3 PTGIS RASA4 RBMS1 RBP1 RCAN1 RCN2 REC8 RELB RFC2
RFTN1 RGL1 RGS2 RHOBTB3 RNASE1 RND3 RPS4Y1 RPS6KA2 RRS1 S100A2 S100A8 SCARB2 SCD5 SCGB1D2 SCGB2A1 SCNN1A SCPEP1 SEMA3C SERHL2 SERPINA5 SERPINB9 SFRP1 SGCE SH3YL1 SIGLEC1
SIRT3 SLC20A1 SLC26A2 SLC75A1 SMARCA1 SNX11 SNX7 SPIB SRC SRPX SRSF5 STAB1 STAR TACSTD2 TBCA TBL1X TCL1A TCTN2 TENT4A TFPI2 TFRC TGFBR2 THBS1 THY1 TIPRL
TNFRSF10B TPP1 TRMT11 TWIST1 UBE2A UCP2 VPREB3 VTCN1 WSB1 WSB2 WWTR1 ZBTB18 ZFP36L1 ZNF281 ZNF395

Gene set: SA-1939891
